Set: CPC005 A375 24H-fludrocortisone acetate-10.0
Species: Homo sapiens
Database: Enrichr library LINCS L1000 Chem Pert
Set type: genes differentially expressed after treatment with a drug or compound
Resource: https://clue.io/

Up-regulated or higher (56):
- ABCB6 (ATP binding cassette subfamily B member 6 (LAN blood group))
- ACTB (actin beta)
- ADAMTS2 (ADAM metallopeptidase with thrombospondin type 1 motif 2)
- ADH5 (alcohol dehydrogenase 5 (class III), chi polypeptide)
- ALDH9A1 (aldehyde dehydrogenase 9 family member A1)
- ALDOA (aldolase, fructose-bisphosphate A)
- ALDOC (aldolase, fructose-bisphosphate C)
- ALMS1 (ALMS1 centrosome and basal body associated protein)
- ALOX5AP (arachidonate 5-lipoxygenase activating protein)
- AMZ2 (archaelysin family metallopeptidase 2)
- APOE (apolipoprotein E)
- ARFRP1 (ARF related protein 1)
- ARID5B (AT-rich interaction domain 5B)
- AURKA (aurora kinase A)
- B9D1 (B9 domain containing 1)
- CAPRIN1 (cell cycle associated protein 1)
- CCL19 (C-C motif chemokine ligand 19)
- CD3G (CD3 gamma subunit of T-cell receptor complex)
- CD4 (CD4 molecule)
- CTTN (cortactin)
- CYP1A1 (cytochrome P450 family 1 subfamily A member 1)
- CYP1A2 (cytochrome P450 family 1 subfamily A member 2)
- DDX17 (DEAD-box helicase 17)
- DHX9 (DExH-box helicase 9)
- ENTREP3 (endosomal transmembrane epsin interactor 3)
- EPB41L1 (erythrocyte membrane protein band 4.1 like 1)
- ESYT1 (extended synaptotagmin 1)
- FBXL12 (F-box and leucine rich repeat protein 12)
- GCAT (glycine C-acetyltransferase)
- GOLGA2 (golgin A2)
- GRIK1 (glutamate ionotropic receptor kainate type subunit 1)
- HAX1 (HCLS1 associated protein X-1)
- HS3ST3A1 (heparan sulfate-glucosamine 3-sulfotransferase 3A1)
- IDS (iduronate 2-sulfatase)
- IFNA2 (interferon alpha 2)
- IMPG1 (interphotoreceptor matrix proteoglycan 1)
- INVS (inversin)
- IQSEC3 (IQ motif and Sec7 domain ArfGEF 3)
- ITGA8 (integrin subunit alpha 8)
- KRIT1 (KRIT1 ankyrin repeat containing)
- MOG (myelin oligodendrocyte glycoprotein)
- NPRL3 (NPR3 like, GATOR1 complex subunit)
- OR10J1 (olfactory receptor family 10 subfamily J member 1)
- P2RY13 (purinergic receptor P2Y13)
- PCCB (propionyl-CoA carboxylase subunit beta)
- PCM1 (pericentriolar material 1)
- PDE4DIP (phosphodiesterase 4D interacting protein)
- PDGFA (platelet derived growth factor subunit A)
- PGGHG (protein-glucosylgalactosylhydroxylysine glucosidase)
- PKLR (pyruvate kinase L/R)
- POU4F3 (POU class 4 homeobox 3)
- PRPF18 (pre-mRNA processing factor 18)
- RNF34 (ring finger protein 34)
- SYNRG (synergin gamma)
- TGFBR2 (transforming growth factor beta receptor 2)
- ZWINT (ZW10 interacting kinetochore protein)

Down-regulated or lower (41):
- CDT1 (chromatin licensing and DNA replication factor 1)
- BMAL1 (basic helix-loop-helix ARNT like 1)
- ARHGAP28 (Rho GTPase activating protein 28)
- ZNF821 (zinc finger protein 821)
- PTPN1 (protein tyrosine phosphatase non-receptor type 1)
- GM2A (ganglioside GM2 activator)
- LMX1B (LIM homeobox transcription factor 1 beta)
- MELK (maternal embryonic leucine zipper kinase)
- AQP1 (aquaporin 1 (Colton blood group))
- ITGB3BP (integrin subunit beta 3 binding protein)
- RECK (reversion inducing cysteine rich protein with kazal motifs)
- CASP2 (caspase 2)
- IPO7 (importin 7)
- CHRNA4 (cholinergic receptor nicotinic alpha 4 subunit)
- C6orf62 (chromosome 6 open reading frame 62)
- PIGB (phosphatidylinositol glycan anchor biosynthesis class B)
- MMP1 (matrix metallopeptidase 1)
- COL11A2 (collagen type XI alpha 2 chain)
- TES (testin LIM domain protein)
- NOSIP (nitric oxide synthase interacting protein)
- MAST2 (microtubule associated serine/threonine kinase 2)
- TOR1A (torsin family 1 member A)
- APMAP (adipocyte plasma membrane associated protein)
- OGFRL1 (opioid growth factor receptor like 1)
- ZNF83 (zinc finger protein 83)
- DFFB (DNA fragmentation factor subunit beta)
- AKT1 (AKT serine/threonine kinase 1)
- BPESC1 (blepharophimosis, epicanthus inversus and ptosis candidate 1)
- TUBB6 (tubulin beta 6 class V)
- CEP135 (centrosomal protein 135)
- LEPR (leptin receptor)
- APRT (adenine phosphoribosyltransferase)
- PIK3C2B (phosphatidylinositol-4-phosphate 3-kinase catalytic subunit type 2 beta)
- CDKN2D (cyclin dependent kinase inhibitor 2D)
- ACSBG1 (acyl-CoA synthetase bubblegum family member 1)
- TM4SF1 (transmembrane 4 L six family member 1)
- COPS7B (COP9 signalosome subunit 7B)
- ZNF862 (zinc finger protein 862)
- NPY (neuropeptide Y)
- DNAJC9 (DnaJ heat shock protein family (Hsp40) member C9)
- AMOT (angiomotin)
